Set: Time Points 7-Day Course GSE49933 1
Species: Mus musculus
Database: Enrichr library RNAseq Automatic GEO Signatures Mouse
Study: GSE49933
Set type: genes differentially expressed between conditions of a GEO RNA-seq study

Up-regulated or higher (250):
Dync1h1 Birc2 Ifngr2 Nifk Nus1 Zfand5 Rbm22 Inpp5d Tmem252 Cd274 Irgm2 Capn12 Tnfaip2 LTO1 Osmr Fstl1 Ube2m Adar Lats1 Nsd3 Scarb2 Rc3h2 Prrc2a Rpl28-ps2 Prmt2ip
Il3ra Gvin1 Rhou Irf9 Gatad2a Pfkfb3 Actr2 Aen Bag3 Gnl1 Atp6v0a2 Ube2z Ckap4 Tor1aip2 Cltc Fblim1 Ankrd13a Ddx54 Grb2 Pdzd8 Isg15 Rbm15 Gorasp2 Egfr Ifi44
Trib1 4930453N24Rik Yipf5 Gm3755 Elavl1 Wdr1 Tuba1b Cers6 Vcam1 Cggbp1 Tapbp Lmf2 Gvin2 Dusp12 Foxo1 Scamp2 Ackr5 Zfp24 Rapgef2 Sf3a1 Dpy19l1 Mapkapk2 Usp42 Rras2 Dnah14
Mob3c Pmpca Btg1 Spon1 Rab8a B4galt1 St14 Etf1 Mapk1ip1l Man2a1 Rasa3 Fosl2 Fn1 Cacul1 Ifit1 Rnf213 5031439G07Rik Rangap1 Bst2 Tgm2 Rpn2 Serinc3 Rac1 Laptm5 Ncoa3
Irgm1 Rcn1 Slc39a6 Ctps1 Wdr77 Nme1 Efhd2 Zc3hav1 Sdc3 Gm10563 Dse Pik3r1 Rsad2 Dtx3l Hspa9 Gpm6b Myo9b Znfx1 Tap1 Uck2 Exoc5 Nfkbia Pitpna Wipf1 Ccdc6
Sec24b Qsox1 Sod2 Olfml3 Khdrbs1 Cd47 Irf7 Cntd1 Odc1 Hif1a Picalm Ube2n Ran Stat1 Oasl2 Ppp1r15b Rela Slbp Naa30 Emc1 Bfar Tmed5 Irf2bpl Bhlhe40 Slco2a1
Svep1 Dcp2 Epha2 Capza2 Pkig Lima1 Ifi35 Gcc1 Caprin1 Rfc5 Nab1 Ier5 Gcn1 Arpc4 Xaf1 Ap1s1 Pdia3 Rtp4 Tlk2 Tle3 Irak1 Bach1 Pafah1b2 Tent5a Eif4g2
Arel1 Hnrnpab Galnt1 Edem1 Surf4 Nampt Ctsb Hnrnpk Cant1 Sdc4 Ccn2 Dennd1b Nol11 Dpf2 Stat2 Grn Dnajb11 Fgl2 Sirpa Cd38 Cyrib Tmem184b Gmps Crispld2 Helz2
BC005537 Lap3 Trim25 Ube2j2 Tomm70a Rap1b Gbp7 Trip12 Tox4 Ifit3 Sfpq Ccl9 Atg9a Adamts2 Gosr1 Nup50 Ism1 Ptp4a1 Slc15a4 Il6st Tbl1xr1 Eif2ak2 Cand1 Txnl1 Nrf1
Slc25a46 Plaa Slfn2 Pear1 Aida Ppp1r2 Wdr43 Aak1 Cnnm4 Egr1 Ssr1 Usp4 Mtmr4 Lman2 Ogfr Ptgis Ltbp1 Zdhhc5 Ptges3 Marcks Naa50 Chid1 Actb Pi4kb Iigp1

Down-regulated or lower (250):
1810010H24Rik, 2610528J11Rik, Acot1, Acot13, Acoxl, Acyp1, Adamts10, Agfg2, Akip1, Aldoc, Antkmt, Apbb1, Apeh, Arhgap22, Arhgef28, Arrb1, Atp5if1, Atp5mf, Atp5mg, Atp5pd, Atp6v1c2, Atrx, AU021092, Bad, Bcl2l2,
Bex2, Bex4, Bicdl2, Bmp1, Bsg, Camkk1, Ccdc17, Ccl27a, Cd46, Cdc42bpg, Cdpf1, Cetn4, Cfap65, Cgrrf1, Chia1, Cib2, Cibar2, Clic3, Clstn1, Colq, Cops9, Copz2, Cox20, Cox4i2, Cox6b2,
Cox7a2l, Cox7c, Cryab, Cstdc2, Cyp27a1, Dctn6, Dguok, Dhrs7, Dhx29, Dnajc4, Dnajc8, Dnase1l1, Dpm3, Dpp7, Drc11, Dync2li1, Egfl6, Emc9, Nbl1, Ergic3, Erln, Exosc7, Fabp1, Fabp5, Fam47e,
Fbxl20, Fgfbp1, Fkbp3, Fmc1, Foxo4, Fpr1, Gap43, Gm10240, GM10715, Gm12918, Gm13370, Gm15710, Gm4149, Gm42857, Gm57858, Gm7336, Gm7536, Gm9794, Gng11, Golga4, Gon4l, Gpc3, Gpr108, Gpx8, Grcc10,
Gstm2, Gstt1, H1f2, Higd1b, Hyi, Ica1, Idh2, Idh3g, Ilk, Impdh1, Ints4, Kazald1, Kcne2, Klhl22, Laptm4b, Ldaf1, Ldhb-ps, Lilra5, Lrrc45, Lrriq1, Ltc4s, Magix, Map1lc3a, Map6, Mapk1ip1,
Pcm1, Mbip, Mcee, Mettl27, Mgst3, Misp3, Mpv17l2, Mrps21, Mrps33, Msrb2, mt-Nd5, Mtch1, Mthfd1, Mthfs, Mtln, Mustn1, Naa38, Naxe, Nbn, Ndufa1, Ndufa6, Ndufb11, Ndufb2, Ndufb4c, Ndufc2,
Ndufs8, Ndufv3, Nop10, Npr2, Npw, Ear2, Nrn1, Nucb2, Nudt14, Ociad2, Or51ab3, Ost4, Parp6, Pcca, Pcnt, Pet100, Phf24, Pink1, Pla2g1b, Pltp, Pnisr, Pof1b, Pomt1, Ppp1r14a, Ppp1r35,
Prdx4, Rab1b, Rab25, Rab27b, Rab3a, Rabac1, Rai1, Rassf9, Rbpjl, Rdm1, Rnf186, Rpl10, Rpl28-ps1, Rpl30, Rpl38, Rpl39-ps1, Rpp21, Rps23-ps1, Rps26, Rsph3b, Rsu1, Rtkn, S100a1, S100g, Saxo2,
Sbsn, Scel, Scgb1c1, Sdhaf4, Serf1, Serpinb1a, Slc15a2, Slc44a3, Slc4a5, Slco4c1, Smim11, Snapc5, Snx1, Spaar, Stk33, STRA13, Sult1d1, Surf1, Sytl2, Szt2, Tcea3, Thra, Timm8b, Tinag, Tm2d3,
Tmem141, Tmem238, Tmem258, Tmem42, Tomm7, Tonsl, Tpr, Trappc1, Ttc14, Tubb4a, Txnrd3, Ubl5, Unc119, Upk1b, Upk3b, Uqcr11, Ushbp1, Vsig2, Wbp1, Wdr45, Yae1d1, Yif1b, Ypel3, Zfp579, Zfp652
